Pioglitazone_SNU-423
Homo sapiens, Harmonizome dataset Tahoe Therapeutics Tahoe 100M Perturbation Atlas

Pioglitazone perturbation in SNU-423 cell line (Tahoe Therapeutics)

Set type: drug perturbation
Association: gene-drug perturbation associations by differential expression of gene following drug perturbation
Measurement: gene expression by RNA-seq

Increased expression (100):
SOD2, HSP90AB1, MYH9, OGA, NAMPT, HIF1A, FN1, ELL2, EEF2, ARRDC3, PABPC1, ZNF292, NPM1, SPAG9, P4HA1, GOLGA4, HSP90B1, ANXA2, UGCG, SPTBN1, KDM3A, NAP1L1, ANLN, ITGB1, MXI1,
HNRNPU, ERO1A, EEF1A1, SERINC1, IGFN1, MKI67, HNRNPA1, ARL6IP1, HELZ, ESYT2, FHIP1A, USP9X, CTNNB1, TOP2A, TSC22D2, MATR3, RLF, APP, UBA6, HIVEP2, PCBP2, LCORL, CANX, NT5C2, MARCHF6,
CEP250, RB1CC1, POLR2A, CKAP5, APLP2, YTHDC1, RPL7, USP37, ATP13A3, RNF145, PLOD2, NEK7, PHIP, RBM39, SCD, FMNL2, AHNAK, OPTN, FNDC3B, CALM2, NAV2, WTAP, KIF4A, HUWE1, CNNM2,
CENPF, SRP54, HSPD1, WAC, ZNF654, EPS8, NUP58, TENT2, DDX3X, AHR, ADM, NUP153, PIK3C2A, EGLN1, RPL14, YWHAE, DSCAM, NPEPPS, HNRNPA2B1, XPO1, BTAF1, SF3B2, EIF1, PPP1R15A, ERRFI1

Decreased expression (100):
VIM, FRMD4A, IQCJ-SCHIP1, GLIS3, IGFBP3, HLA-B, MARCKS, HMGA2, TMSB10, CD44, GAPDH, AKAP12, CDH13, EGR1, AGAP1, IMMP2L, ZMYND8, EXT1, MAGI2, VCL, NAV1, BICC1, GRIN2A, IER3, PAPPA,
FTL, C3, FTH1, CTSD, TANC2, TMEM132D, EGFR, DIAPH2, HDAC9, PTPRK, PHLDA1, SDK1, VCAN, TNS3, UBE2E2, ZFP36L1, ZSWIM6, HLA-A, ATRX, DST, SOX5, ADAM12, IL1RAPL1, NHS, CLMP,
FRMPD4, RAI14, ATXN1, ABCA1, ENO2, GPC6, NABP1, CITED2, ASPH, ZBTB20, SFRP1, MAML2, TGFBI, MT2A, FBXL7, COL6A3, RNF213, SAMD3, AFF3, RAD51B, KCNMA1, ARL4C, COL5A1, IFIT3, PLIN2,
TPM1, SLC38A1, PSD3, TFPI, TENM2, BNC2, RBMS3, ZBTB38, EDIL3, SLC38A2, EFNA5, HMGA1, VEGFA, ACTG1, IFITM3, SPARC, GNB1, SLC35F3, LDHA, COL1A1, MAP1B, ITGA3, ARID1B, GBE1, LOX
